LEMD3
Homo sapiens, Harmonizome dataset CM4AI KOLF21J CRISPRi Gene Perturbation Atlas

LEM domain containing 3. This locus encodes a LEM domain-containing protein. The encoded protein functions to antagonize transforming growth factor-beta signaling at the inner nuclear membrane. Two transcript variants encoding different isoforms have been found for this gene. Mutations in this gene have been associated with osteopoikilosis, Buschke-Ollendorff syndrome and melorheostosis.[provided by RefSeq, Nov 2009] (NCBI Entrez Gene Database, 23592)

Set type: gene perturbation
Association: gene-gene perturbation associations by differential expression of gene A following perturbation of gene B
Measurement: gene expression by RNA-seq

Increased expression (294):
EBF2, NODAL, SCN1A, SPRR2F, LEFTY2, DTD1, GPC6, LECT2, PRSS36, ZFP57, RAMACL, TMEM106C, ASB15, LEFTY1, EMP1, RUMY3, ACTR3C, SH2D7, ENTPD2, PVRIG, OR2AT4, PTP4A1, TSGA10IP, OASL, RASGRF2,
CD300LF, OR4D9, H4C12, LYPD5, ZNF879, CLNK, CALD1, PLBD1, CHRM1, FFAR4, MBD3L1, HMX1, TUBB8, GJB1, LRRC56, GAD1, CHRND, ALOX15, NKD2, SPAM1, CABP4, ABCC1, ADAMTS15, EMCN, TBX15,
PCDHB1, CPLX1, LYVE1, XCL1, TDRD6, PCDHGA12, LCN15, OXT, SPINK14, ACVRL1, PNOC, DLX4, COPZ2, DRP2, CXorf65, CLCN1, WWTR1, LBH, STAG3, TRPV4, DIRAS2, ARSF, TCAF2, FAM221B, TMEM82,
LURAP1L, CSNK2A2IP, RAG2, LTB4R2, CLDN18, PIP5K1C, MGAT4C, ELOVL3, FMOD, PDF, CATSPERT, BDKRB1, MIOX, C3AR1, PTH1R, PLG, PNMA6F, ZNF606-AS1, CIMAP1B, C20orf204, SERTM2, LHFPL7, TUBB8B, INSYN2B, CRACDL,
G6PC1, KIRREL1, LEKR1, LAMTOR5, DYNAP, GGT5, SPDYE6, TBX20, TBX21, HBA2, SLC22A11, SYCP2, PCLO, HLX, SLC6A18, ABCC9, LTBP2, CLDN9, TNFRSF17, LTF, SOAT2, PCDHGC4, HAL, IGF1R, EXPH5,
C7, RGS21, RASAL3, MIP, IL6, CD6, PODN, S100A14, STAB1, PRPH, CHRNA1, ANTXRL, JMJD6, TBPL2, HLA-DOB, ITGB7, SLC17A8, CIDEA, SULT2B1, DMTN, SCNN1D, C7orf33, ALOX15B, NIM1K, SCN3B,
GFI1B, PPP1R14D, RSPH10B2, OR9A4, CSTA, CDC20B, EDN3, CXCR4, ADAMDEC1, RAD21L1, IGFALS, TMEM64, KRTAP5-11, SPINK9, FRAT2, CGB7, PRKACG, C2CD4B, KCNN4, ADGRF5, SPHKAP, SIDT1, IL17B, GJB6, TCF19,
AHSG, PPP1R3A, PPP1R3G, KCNA2, SLX1B, NLRP3, SLC25A24, LMX1A, SEZ6L, WFDC11, PDK4, ZPBP, SFTA2, FKBP1C, PASD1, STOX2, IFNE, NAT16, WFDC10A, CA5A, CTSS, LHX5, CGA, FOXP3, LRRC74B,
LY6G5B, CARD11, NMBR, OTOP2, CLCNKB, CCNI, ST18, GDPD4, CNTN3, METTL21A, FBXL5, HERPUD2, BORCS7, SHISA6, ITM2B, SCNN1B, GRK7, ZNRF2, KIAA0825, UROD, PIK3CA, SMIM10, ARHGAP24, MTFMT, ZXDB,
MRPS18C, KLHDC8A, MLH3, DNAH3, TMIGD2, THSD7B, BASP1, FKRP, CACUL1, PLIN2, COL5A1, LAMB1, ACTG1, RPL41, ATP6V1A, ADAM19, ATP5MJ, ARLN, C19orf47, ZMYM4, DHX33, PITX2, YIPF6, AIG1, RPL6,
CAV1, ZNF578, STK17B, CHCHD3, RBMS3, GRM7, CASP3, RPS8, MED28, TMSB10, PTPN11, ZC3H13, LRCH1, MRPS6, NHERF2, CSNK1G1, TCEAL9, MTHFD2, STARD9, SHARPIN, ZGRF1, GNA14, GARS1, DHX16, CHEK2,
ZSCAN12, LMBRD1, NMT2, ANK3, CLK1, TMEM60, SORCS2, RNF207, ARFGAP1, CAMKV, XKR4, RPSA2, NXPH1, DCTD, ARSK, CATSPERG, CD7, TGFB2, SEC24A

Decreased expression (125):
CD24 CCDC163 NLGN4X EPHA3 PARD6B LEMD1 PHKA1 ZNF543 UTP20 SMAD9 FANCD2OS PBXIP1 NUCLEOLIN FITM2 LYRM2 MAP3K3 VWC2 LAMP1 CFAP57 FGFR1 CDK5RAP2 NTF4 POLG2 CFAP298 ZNF723
NR6A1 CHST9 PTPRG SYT17 FMO5 STMN3 MTURN SMIM8 SMNDC1 P2RY1 SLC22A6 TMEM100 TTN HSD3B7 CFAP100 NXPE1 FBLN7 NRROS S100B BTLA ABHD15 SAMD11 GOLGA6L4 OR8D4 ARHGAP15
QTMAN ABCA9 COX7A1 MYL10 SLC45A2 TMEM40 ATE1 DCAF4L1 VSTM2A OPTC ALLC TP63 PTPN7 TFDP2 FGF18 TREH SLC31A2 ADORA1 SPINT4 MAPK15 CDK20 IL1A CD226 KLRD1 HHAT
ATP6V0B RPF2 NEGR1 MARK1 MT1X ZKSCAN7 SFRP1 ANKRD45 TDRD12 PROM2 PPFIA1 PIGK SIRT1 HSP90AA1 PEBP1 LPL ATP7A L1TD1 GNB5 ICAM5 DSCAM CYBA FMNL1 CARD8 DMD
BAZ2A DCTN4 RAC2 TMEM120A TMEM14A TRAF3IP2 HK1 TAF10 ZC3HC1 NASP POLR1B TRIL MCC TNRC6C HERC3 TLCD2 NLGN2 LEMD3 ASMTL C21orf91 N4BP2L1 DHDH MMP26 PROSER1 UCK1
